Organism: Homo sapiens
Source: Harmonizome dataset Tahoe Therapeutics Tahoe 100M Perturbation Atlas
Set type: drug perturbation
Association: gene-drug perturbation associations by differential expression of gene following drug perturbation
Measurement: gene expression by RNA-seq

Increased expression (100):
- SCD (stearoyl-CoA desaturase)
- EZR (ezrin)
- RBM39 (RNA binding motif protein 39)
- RTN4 (reticulon 4)
- GOLGA4 (golgin A4)
- HSP90B1 (heat shock protein 90 beta family member 1)
- TXNRD1 (thioredoxin reductase 1)
- ZNF292 (zinc finger protein 292)
- ITGB1 (integrin subunit beta 1)
- NFAT5 (nuclear factor of activated T cells 5)
- ZFAND3 (zinc finger AN1-type containing 3)
- CAMTA1 (calmodulin binding transcription activator 1)
- NAMPT (nicotinamide phosphoribosyltransferase)
- FLNB (filamin B)
- KDM3A (lysine demethylase 3A)
- ADAM10 (ADAM metallopeptidase domain 10)
- HSPA5 (heat shock protein family A (Hsp70) member 5)
- EXT1 (exostosin glycosyltransferase 1)
- PDE4D (phosphodiesterase 4D)
- ERO1A (endoplasmic reticulum oxidoreductase 1 alpha)
- EML4 (EMAP like 4)
- EEF1A1 (eukaryotic translation elongation factor 1 alpha 1)
- GNPDA1 (glucosamine-6-phosphate deaminase 1)
- ECT2 (epithelial cell transforming 2)
- LPP (LIM domain containing preferred translocation partner in lipoma)
- KMT2E (lysine methyltransferase 2E (inactive))
- PPP2R2A (protein phosphatase 2 regulatory subunit Balpha)
- RNF145 (ring finger protein 145)
- DSCAM (DS cell adhesion molecule)
- SSBP2 (single stranded DNA binding protein 2)
- QKI (QKI, KH domain containing RNA binding)
- ZEB1 (zinc finger E-box binding homeobox 1)
- TBL1XR1 (TBL1X/Y related 1)
- ELOVL5 (ELOVL fatty acid elongase 5)
- NBAS (NBAS subunit of NRZ tethering complex)
- MINDY2 (MINDY lysine 48 deubiquitinase 2)
- PDGFC (platelet derived growth factor C)
- UBR5 (ubiquitin protein ligase E3 component n-recognin 5)
- KDM6A (lysine demethylase 6A)
- TFG (trafficking from ER to golgi regulator)
- CCNL1 (cyclin L1)
- GARS1 (glycyl-tRNA synthetase 1)
- ANK2 (ankyrin 2)
- PTK2 (protein tyrosine kinase 2)
- PICALM (phosphatidylinositol binding clathrin assembly protein)
- TBC1D5 (TBC1 domain family member 5)
- HSPA9 (heat shock protein family A (Hsp70) member 9)
- BRWD1 (bromodomain and WD repeat domain containing 1)
- NCKAP1 (NCK associated protein 1)
- MED13L (mediator complex subunit 13L)
- PUM2 (pumilio RNA binding family member 2)
- PYGB (glycogen phosphorylase B)
- GSK3B (glycogen synthase kinase 3 beta)
- COG5 (component of oligomeric golgi complex 5)
- NPM1 (nucleophosmin 1)
- MATR3 (matrin 3)
- JMJD1C (jumonji domain containing 1C)
- ROCK1 (Rho associated coiled-coil containing protein kinase 1)
- TMEM41B (transmembrane protein 41B)
- TGFBR3 (transforming growth factor beta receptor 3)
- BIRC6 (baculoviral IAP repeat containing 6)
- CNOT6L (CCR4-NOT transcription complex subunit 6 like)
- FBXO11 (F-box protein 11)
- WDR43 (WD repeat domain 43)
- ZCCHC7 (zinc finger CCHC-type containing 7)
- PTBP2 (polypyrimidine tract binding protein 2)
- RAB1A (RAB1A, member RAS oncogene family)
- LUC7L3 (LUC7 like 3 pre-mRNA splicing factor)
- ANKRD11 (ankyrin repeat domain 11)
- TMEM39A (transmembrane protein 39A)
- DHX15 (DEAH-box helicase 15)
- NUP58 (nucleoporin 58)
- ASXL1 (ASXL transcriptional regulator 1)
- APP (amyloid beta precursor protein)
- SYNCRIP (synaptotagmin binding cytoplasmic RNA interacting protein)
- PRELID2 (PRELI domain containing 2)
- FXR1 (FMR1 autosomal homolog 1)
- YAP1 (Yes1 associated transcriptional regulator)
- PNISR (PNN interacting serine and arginine rich protein)
- BCLAF1 (BCL2 associated transcription factor 1)
- ENOX1 (ecto-NOX disulfide-thiol exchanger 1)
- PUM1 (pumilio RNA binding family member 1)
- CDC73 (cell division cycle 73)
- BTAF1 (B-TFIID TATA-box binding protein associated factor 1)
- SOX6 (SRY-box transcription factor 6)
- SLMAP (sarcolemma associated protein)
- ZC3H11A (zinc finger CCCH-type containing 11A)
- PPP3CA (protein phosphatase 3 catalytic subunit alpha)
- ADAM9 (ADAM metallopeptidase domain 9)
- ARIH1 (ariadne RBR E3 ubiquitin protein ligase 1)
- FNDC3B (fibronectin type III domain containing 3B)
- UBE2D3 (ubiquitin conjugating enzyme E2 D3)
- SRSF1 (serine and arginine rich splicing factor 1)
- CRY1 (cryptochrome circadian regulator 1)
- CALU (calumenin)
- MSI2 (musashi RNA binding protein 2)
- TMEM65 (transmembrane protein 65)
- EIF4A2 (eukaryotic translation initiation factor 4A2)
- TTC3 (tetratricopeptide repeat domain 3)
- ZMYM2 (zinc finger MYM-type containing 2)

Decreased expression (100):
- PTMA (prothymosin alpha)
- GAPDH (glyceraldehyde-3-phosphate dehydrogenase)
- BMP10 (bone morphogenetic protein 10)
- RPS6 (ribosomal protein S6)
- TPT1 (tumor protein, translationally-controlled 1)
- RPL35A (ribosomal protein L35a)
- RBMS3 (RNA binding motif single stranded interacting protein 3)
- B3GALT1 (beta-1,3-galactosyltransferase 1)
- RPS8 (ribosomal protein S8)
- RPL31 (ribosomal protein L31)
- RPL34 (ribosomal protein L34)
- CPED1 (cadherin like and PC-esterase domain containing 1)
- RPL19 (ribosomal protein L19)
- RPLP1 (ribosomal protein lateral stalk subunit P1)
- MKI67 (marker of proliferation Ki-67)
- HSP90AA1 (heat shock protein 90 alpha family class A member 1)
- RPLP2 (ribosomal protein lateral stalk subunit P2)
- PDE4B (phosphodiesterase 4B)
- RPL26 (ribosomal protein L26)
- RPLP0 (ribosomal protein lateral stalk subunit P0)
- RPL37A (ribosomal protein L37a)
- HSPB1 (heat shock protein family B (small) member 1)
- RPL12 (ribosomal protein L12)
- RPL9 (ribosomal protein L9)
- RPL7A (ribosomal protein L7a)
- RPS27A (ribosomal protein S27a)
- RPS3 (ribosomal protein S3)
- RPL36 (ribosomal protein L36)
- ACTG1 (actin gamma 1)
- RPS13 (ribosomal protein S13)
- RPL23 (ribosomal protein L23)
- ALDH1A2 (aldehyde dehydrogenase 1 family member A2)
- FTL (ferritin light chain)
- CUX1 (cut like homeobox 1)
- NAV2 (neuron navigator 2)
- RPS12 (ribosomal protein S12)
- RPS19 (ribosomal protein S19)
- RPL8 (ribosomal protein L8)
- RPS14 (ribosomal protein S14)
- S100A4 (S100 calcium binding protein A4)
- RPS27 (ribosomal protein S27)
- CYB5B (cytochrome b5 type B)
- SLC1A3 (solute carrier family 1 member 3)
- RPS17 (ribosomal protein S17)
- RPL27A (ribosomal protein L27a)
- IFITM3 (interferon induced transmembrane protein 3)
- TMSB10 (thymosin beta 10)
- RACK1 (receptor for activated C kinase 1)
- DIAPH3 (diaphanous related formin 3)
- S100A9 (S100 calcium binding protein A9)
- ZNF438 (zinc finger protein 438)
- RPS25 (ribosomal protein S25)
- RPL30 (ribosomal protein L30)
- POTEF (POTE ankyrin domain family member F)
- SYNE2 (spectrin repeat containing nuclear envelope protein 2)
- RPL38 (ribosomal protein L38)
- FOXP1 (forkhead box P1)
- PRSS23 (serine protease 23)
- TUBB4B (tubulin beta 4B class IVb)
- PDE7B (phosphodiesterase 7B)
- PFN1 (profilin 1)
- S100A6 (S100 calcium binding protein A6)
- TOP2A (DNA topoisomerase II alpha)
- RPL11 (ribosomal protein L11)
- RPS21 (ribosomal protein S21)
- SDK1 (sidekick cell adhesion molecule 1)
- CALM1 (calmodulin 1)
- RPS24 (ribosomal protein S24)
- RPL28 (ribosomal protein L28)
- GALNT5 (polypeptide N-acetylgalactosaminyltransferase 5)
- RPS5 (ribosomal protein S5)
- CRPPA (CDP-L-ribitol pyrophosphorylase A)
- CSE1L (chromosome segregation 1 like)
- SMC4 (structural maintenance of chromosomes 4)
- CITED2 (Cbp/p300 interacting transactivator with ED-rich tail 2)
- RPL32 (ribosomal protein L32)
- RPL36A (ribosomal protein L36a)
- SEPTIN9 (septin 9)
- MYO5C (myosin VC)
- GLI3 (GLI family zinc finger 3)
- KHDRBS1 (KH RNA binding domain containing, signal transduction associated 1)
- MACROD2 (mono-ADP ribosylhydrolase 2)
- TMEM158 (transmembrane protein 158)
- EIF4G3 (eukaryotic translation initiation factor 4 gamma 3)
- RFC3 (replication factor C subunit 3)
- EMP3 (epithelial membrane protein 3 (MAM blood group))
- RPS23 (ribosomal protein S23)
- ITGA10 (integrin subunit alpha 10)
- GNAS (GNAS complex locus)
- RPL37 (ribosomal protein L37)
- RPS11 (ribosomal protein S11)
- RPS16 (ribosomal protein S16)
- TANC2 (tetratricopeptide repeat, ankyrin repeat and coiled-coil containing 2)
- MT2A (metallothionein 2A)
- ARL6IP1 (ARL6 interacting reticulophagy regulator 1)
- IRS1 (insulin receptor substrate 1)
- HJURP (Holliday junction recognition protein)
- RPS15 (ribosomal protein S15)
- RPL18 (ribosomal protein L18)
- RPS28 (ribosomal protein S28)

Gene set: Sildenafil_SNU-1
Sildenafil perturbation in SNU-1 cell line (Tahoe Therapeutics)
